Organism: Homo sapiens
Source: Enrichr library RummaGEO DrugPerturbations 2025
Set type: genes differentially expressed after treatment with a drug or compound
Resource: https://rummageo.com/

Up-regulated or higher (851):
AARS1, ABCG2, ABHD17C, ABHD18, ABHD4, ABLIM1, ACSL1, ADCY9, ADHFE1, AFF1, AFMID, AHR, AIRE, AKAP9, ALDH1L2, ALDH3A1, ALDH3A2, ALDH3B1, ALG10B, ALKBH3, ALPK1, AMY1C, ANG, ANGPTL1, ANKHD1,
ANKIB1, ANKRD18A, ANKRD36, ANKRD36B, ANKRD49, ANOS1, AP2B1, AP3B1, AP5M1, APAF1, APH1B, APOA2, AQP3, ARFGEF1, ARGLU1, ARHGEF7, ARL2BP, ARL4A, ARMC2, ARMCX5-GPRASP2, ARSG, ASAH1, ASH1L, ASIC4, ATF4,
ATG12, ATG14, ATG2B, ATM, ATOSA, ATP2C1, AVPI1, B3GAT2, B3GNT9, B4GALT1, BAG1, BCAS1, BDP1, BECN1, BEND6, BIVM, BLTP1, BPIFB1, BRWD1, BSCL2, BTAF1, BTG1, C13orf46, C18orf32, C20orf96,
C21orf140, C2orf15, C2orf92, C6orf89, CA5B, CABCOCO1, CALCOCO2, CALCRL, CAPN3, CAPN7, CAPRIN2, CARMIL3, CATSPER2, CATSPERG, CCDC110, CCDC144A, CCDC149, CCDC180, CCDC183, CCDC30, CCDC39, CCDC7, CCDC93, CCNT2, CCPG1,
CD164, CD302, CD55, CDC42BPA, CDC50A, CDC73, CDHR2, CDK5RAP2, CDKL5, CDON, CELF5, CEP290, CEP350, CEP70, CEP83, CERS6, CFAP44, CFHR3, CHD9, CHEK2, CHGA, CHKA, CHMP1B, CHRNA9, CLCN5,
CLK4, CLSTN3, CMBL, CNGB1, CNPY4, COG8, COL12A1, COL4A5, COLEC11, COMMD6, CPE, CPEB2, CPEB3, CPNE3, CREB3L1, CREBL2, CREG1, CRISP2, CRISP3, CRYBG3, CSAD, CSGALNACT1, CTSK, CTSL, CYBRD1,
CYP1A1, CYP1B1, CYP46A1, CYP4V2, CYP51A1, CYTIP, DBT, DCAF10, DCAF16, DCAF8, DCLK2, DCUN1D4, DDIT4L, DDX17, DDX59, DENND2C, DENND4C, DENND5B, DHRS4L2, DIRAS2, DLG5, DMXL1, DMXL2, DNAAF9, DNAJB13,
DNAJB4, DOCK11, DOK6, DOP1B, DPP8, DPY19L4, DRC9, DST, DUS4L, DYNLT2, DYRK3, DZIP1L, EEF2K, EFCAB14, EIF2AK3, ENPP4, ENPP5, ENTREP1, EPB41, EPB41L4A, EPG5, EPM2AIP1, EPSTI1, ERLN, ERV3-1,
ETFDH, EXOC8, EXPH5, EXTL2, F7, FAM107B, FAM120B, FAM124A, FAM135B, FAM13B, FAM149B1, FAM180A, FAM219B, FAM228B, FAR1, FBXL17, FBXL2, FBXW10B, FBXW2, FDPS, FEM1B, FES, FGFR2, FKBP7, FLACC1,
FLOT1, FLRT3, FLVCR1, FMN1, FMO5, FNBP4, FNDC3A, FOXP2, FPGT, FRMD3, FRMPD1, FSIP1, FURIN, FYB2, FYN, FYRD1, GADD45G, GALNT12, GALNT3, GATA5, GATAD1, GATM, GDE1, GK5, GLIPR1L1,
GLRX2, GNAL, GNG13, GNMT, GOLGA8N, GOLGB1, GORAB, GP1BA, GPATCH2L, GPNMB, GPR135, GPR157, GPR179, GPRASP2, GPRIN2, GPX8, GRAMD1B, GSTM2, GSTM3, GTF2IRD2B, H3C7, HAPSTR1, HAUS3, HDLBP, HEATR5A,
HEATR5B, HEXIM1, HGD, HGSNAT, HINT3, HIPK1, HLX, HMBOX1, HMGCR, HMGCS1, HSD17B3, HSD17B7, HSPA12A, HTRA1, HYKK, IBTK, ICA1, ICE2, IDH1, IDI1, IFITM10, IFTAP, IGFBP5, IGIP, IL17REL,
IL1RN, IL2RB, INKA2, INSIG1, IRF6, ITSN2, KANSL1L, KAZALD1, KBTBD7, KCNB1, KCNIP3, KCNK15, KHDC4, KIAA1328, KIAA1549, KIF20B, KIF21A, KIZ, KLF7, KLHDC1, KLHL2, KLHL20, KLHL31, KMT2C, KPNA5,
KRIT1, KRT81, KRT83, KSR1, KSR2, LAMP2, LDLRAD1, LDLRAD4, LGALSL, LILRB2, LMAN1L, LMBR1, LMBRD2, LOC102724428, LONP2, LPAR3, LPGAT1, LPIN1, LPO, LPP, LRIG2, LRRC3, LRRC31, LRRC58, LYL1,
LYSMD3, LYST, MAGED1, MAN2A1, MANBA, MAP2K6, MAP3K2, MAP3K21, MAP3K8, MAP4K5, MAPK4, MARF1, MARVELD1, MCCC1, MCEE, MCOLN3, MCTP2, MCUR1, MDGA2, MDM4, MED23, MED28, MEIS1, MFAP3L, MGAT5B,
MINAR1, MKLN1, MKRN2OS, MLPH, MMP1, MON2, MORC4, MOSMO, MPP7, MPV17L, MRO, MROH7, MSANTD2, MSANTD4, MSLN, MSMO1, MTERF4, MTHFR, MTO1, MTR, MTURN, MTUS1, MTX3, MVD, MVK,
MXD4, MYCL, MYLK, MYLK4, MYO5A, MYO5B, MYO9A, MYSM1, N4BP2, N4BP2L2, NAA30, NAA35, NAAA, NAP1L5, NBEA, NBPF11, NBPF12, NCK1, NCR3LG1, NDUFA5, NEK1, NEK5, NEK9, NFX1, NGLY1,
NHLRC1, NIPAL3, NKTR, NMNAT1, NMRK1, NMT2, NPC2, NPHP3, NPIPB13, NPIPB5, NPTXR, NR3C1, NR4A2, NR4A3, NT5C1A, NTN5, NUDT16, NUFIP2, NVL, OFD1, OGA, OGT, ORMDL1, OTOF, OVGP1,
P2RX7, PAIP2B, PARD3B, PARP6, PCBD2, PCDH7, PCDHB16, PCLO, PCMTD1, PCMTD2, PCNX4, PCYOX1, PCYT1A, PDE1A, PDE4B, PDE4D, PDE7B, PDE8A, PDE8B, PDP2, PEBP4, PEX11A, PEX2, PGGT1B, PGM3,
PHF10, PHKA1, PHKB, PHLPP2, PI4K2B, PIGN, PILRA, PIP4K2A, PIP5K1B, PIR, PIWIL2, PKIB, PLA2G6, PLA2R1, PLCD4, PLEKHH2, PLGLB1, PLIN1, PLPP1, PLSCR4, PLXDC1, PMS2, PNISR, PNPLA7, POGK,
POGLUT3, PPARA, PPIL3, PPIP5K2, PPM1K, PPM1L, PPP1R12B, PPP1R21, PPP2R3A, PRDM6, PRKAA2, PRKAB2, PRKCSH, PRKRA, PRLHR, PROC, PRPF39, PRSS16, PRSS23, PSTK, PTAR1, PTEN, PTH2R, PTP4A1, PTP4A2,
PTPN20, PTPN4, PURA, PURB, PUS7L, PXDC1, PXK, QDPR, RAB26, RAB30, RAB33B, RAB4A, RAD50, RAI2, RALGAPA1, RALGAPA2, RALGPS1, RARB, RASA3, RASD1, RASEF, RASSF3, RASSF6, RBIS, RBL2,
RBM39, RBM5, RBSN, RC3H2, RCOR3, REL, REPS1, RETSAT, REV3L, RGPD1, RGS5, RHOB, RHOBTB1, RHOBTB2, RHOBTB3, RHOU, RHOV, RIIAD1, RIMKLB, RIMS4, RIOK2, RIPK1, RMDN1, RMND5B, RNASE4,
RNF103, RNF152, RNF170, RNF185, RNF217, RNPC3, ROPN1B, RPAP2, RPSA2, RRAGC, RRBP1, RSPRY1, RSRP1, RTCA, RTL10, RUFY1, RUFY2, RUNDC3B, RWDD2A, SAMD12, SARAF, SAXO2, SC5D, SCAI, SCAND3,
SCFD1, SCGB1D1, SCGB2A1, SCML1, SEC22C, SEC31B, SELENBP1, SERHL2, SERPINB6, SFMBT2, SGCE, SH3BP5, SH3GLB1, SHLD3, SHOX2, SHTN1, SIRT2, SKAP2, SKIC3, SLC16A14, SLC22A15, SLC22A17, SLC23A3, SLC25A27, SLC25A36,
SLC25A43, SLC25A51, SLC2A13, SLC30A1, SLC33A1, SLC35A3, SLC35B3, SLC35F5, SLC38A1, SLC39A11, SLC40A1, SLC46A3, SLC47A1, SLC5A8, SLC60A2, SLC7A11, SLC7A4, SLC7A5, SLFN13, SMAD2, SMCHD1, SMIM10L2B, SMIM11, SMIM14, SMIM17,
SMOC1, SNCA, SNED1, SNTB1, SNX13, SNX19, SNX2, SOAT2, SOCS4, SOX6, SPAG16, SPAM1, SPATS2L, SPIN3, SPINK13, SQLE, SRGAP2, SRRM2, SSC5D, STARD4, STARD5, STEAP4, STN1, SUCLG1, SVEP1,
SWT1, SYBU, SYNGAP1, SYT15B, SYTL5, TACC2, TAF1, TAF9, TBATA, TBC1D4, TBC1D8B, TBC1D9, TBCEL, TCEANC2, TCP11L1, TCTA, TDRD5, TENT5A, TEX261, TFF1, TFF3, THOC1, THOC2, THUMPD1, TIGD7,
TIRAP, TLCD4, TLCD5, TM2D2, TM7SF2, TMEM131, TMEM144, TMEM167B, TMEM170B, TMEM220, TMEM260, TMEM263, TMEM62, TMEM86A, TNFSF4, TNIK, TNKS2, TNNT2, TOGARAM1, TOR1AIP1, TP53INP1, TPCN1, TPR, TRAK2, TRAM2,
TRAPPC6B, TRIM23, TRIM38, TRIM44, TRIM52, TRIM66, TRIM73, TRIP11, TRMT13, TRMT1L, TRPM7, TSC22D1, TSEN15, TSPAN5, TSPEAR, TTC14, TTC24, TTC3, TTC39C, TTC6, TUG1, TVP23B, TXNDC15, UBE2Q2, UBN2,
UBP1, UBR1, UBR3, UFL1, UGDH, UHRF2, ULBP1, UMODL1, UNC13B, USP38, USP40, USP47, USP48, USP54, UST, VAMP2, VCPIP1, VEPH1, VIPR2, VPS13B, VPS45, VPS54, VPS8, VTN, VWDE,
WASHC4, WDPCP, WDR26, WDR41, XIAP, XYLT1, YIPF4, YJEFN3, ZBED3, ZBED6, ZBED8, ZBTB16, ZBTB25, ZBTB38, ZBTB41, ZC3H11A, ZDHHC11B, ZFAND1, ZFAND4, ZFC3H1, ZFP14, ZFP28, ZFP3, ZFP69B, ZFYVE9,
ZIM3, ZKSCAN1, ZKSCAN5, ZKSCAN8, ZMYM5, ZNF10, ZNF134, ZNF141, ZNF165, ZNF181, ZNF226, ZNF234, ZNF302, ZNF320, ZNF322, ZNF33A, ZNF354B, ZNF383, ZNF391, ZNF397, ZNF417, ZNF44, ZNF441, ZNF449, ZNF471,
ZNF527, ZNF528, ZNF529, ZNF569, ZNF577, ZNF594, ZNF621, ZNF623, ZNF664, ZNF736, ZNF75D, ZNF785, ZNF793, ZNF800, ZNF81, ZNF83, ZNF84, ZNF844, ZNF846, ZNF852, ZNF891, ZNF91, ZNG1A, ZNG1B, ZSCAN12,
ZSWIM6

Down-regulated or lower (465):
A2M ABCA4 ABCC3 ABCF2-H2BK1 ABTB2 ACE ACOT7 ACOX2 ACP3 ACSL5 ACTG1 ACTN1 ADCY8 ADGRE2 ADGRF4 ADM ADORA1 ADRA2B AFAP1L1 AKR1B15 ALDH1A3 AMOTL2 ANK1 ANKRD35 ANXA1
AP1M2 AP1S1 APEH APEX2 APLP2 APOL1 APOO ARAP3 ARHGAP23 ARHGDIA ARID5A ARL2 ARRDC2 ARTN ATP6V0D2 B3GNT3 B3GNT7 B4GALT5 BCAP31 BCL2L1 BCL2L12 BIRC3 BSG BST2 C3
CA9 CAMK2N1 CAPZB CASP10 CASP14 CBARP CCDC71L CCDC85B CCDC86 CCL20 CCN2 CCND1 CCNE1 CCT4 CEBPB CEMIP CES1 CFB CHI3L2 CHST11 CHST3 CHSY1 CLDN23 CLIC1 CMTM3
CMTM7 CNN3 COL13A1 COL5A2 COQ8A COTL1 CPXM1 CRISPLD2 CRY1 CSF3R CSTB CTNNB1 CTSB CTSD CX3CL1 CX3CR1 CXCL1 CXCL10 CXCL16 CXCL17 CYFIP1 CYP4F11 DDC DDR1 DEPP1
DKC1 DNAH11 DPYD DUSP5 DUSP6 EBI3 EDAR EFHD2 EFNB1 EGLN3 EGR3 EIF4A1 EMP1 ENC1 ENG ENO1 EPHA2 EPOP ERP27 ERRFI1 ETV1 ETV4 ETV5 ETV7 EXTL1
F2RL1 F3 FAM25G FBL FBLN1 FGFR3 FHL2 FMO4 FOS FOSL1 FOXC1 FOXQ1 FUOM FZD5 GALP GAPDH GBE1 GBGT1 GCNT4 GGT5 GIPC1 GJA5 GJB3 GLB1L2 GLMN
GMDS GNB1 GNPDA1 GPR162 GPR3 GPSM3 GPX1 GRHL1 GRK5 GSN H3-3B H4C15 HCAR1 HDAC9 HDHD5 HIP1R HLA-B HLA-C HMGA1 HOMER3 HOXC13 HS6ST2 HSP90AB1 HSPB1 ID3
IER2 IER3 IER5L IFIT3 IFITM3 IFNGR1 IFNGR2 IGF2BP3 IGFBP3 IGFL1 IKBKE IL15RA IL1RAP IL22RA2 IL27RA INSR IRAK2 IRF1 IRS1 ITGA3 ITGA9 ITGAM ITGAV ITGB5 ITPR1
IVL JAG1 JPH2 KCNC4 KCNK2 KCNMB1 KDR KIAA0040 KIF26B KIRREL1 KLK10 KLK5 KLK6 KLK8 KLK9 KRT14 KRT16 KRT18 KRT23 KRT5 KRT6A KRT6B KRT6C KRT75 LAMA4
LBP LDHA LDHB LMNA LRG1 LRRC4 LRRC55 LRWD1 LSR LURAP1L LY6D LY6E LY6G6C LY6L LYN LYNX1-SLURP2 MAGEB4 MAP3K14 MAPKAPK3 MCL1 MDFI MFGE8 MGP MIDN MIEN1
MMP25 MMP7 MOB3A MRPL11 MRTO4 MT1X MVP MXRA7 MYCN MYEOV MYO18A MYO1E MYOF MYZAP NAB2 NACC1 NANOS1 NDUFA2 NDUFB8 NDUFS2 NEURL3 NFE2 NFKBIA NFKBIZ NIBAN2
NIPSNAP1 NME1 NOMO1 NUAK1 OGFOD3 OLFM2 OLFM4 OLFML2A OSBP2 OSMR P2RY6 PACSIN2 PADI2 PADI3 PALD1 PAQR7 PCED1B PDAP1 PDGFB PDXP PDZK1IP1 PFKP PGAP6 PGBD5 PGK1
PGLYRP4 PHB2 PHLDA1 PHLDA2 PI3 PKP2 PLAAT2 PLAAT3 PLAAT4 PLEK2 PLEKHA4 PLIN3 PLK3 PLPP2 PLSCR1 PLSCR3 PLXNA2 PPME1 PPP5C PRDM1 PRMT1 PRNP PROM1 PRR7 PRRX2
PSMB9 PSME1 PSME2 PUF60 PYCARD RAB7B RAP2B RAPGEF5 REEP2 RELB RFPL4B RGS2 RHPN2 RIPK4 RIPOR2 RNASEH2A RPS6KA1 RRP1B RSPO1 RUVBL1 S100A2 S100A5 S100A7 S100A7A S100A8
S100A9 SAA2 SAA2-SAA4 SARS2 SCN1B SCUBE3 SDC1 SEC14L2 SEC14L3 SEMA4B SEMA5B SEMA6B SENP3 SERPINA3 SERPINB2 SERPINB8 SGK1 SGPP2 SH2B2 SH3BP1 SH3KBP1 SHC3 SHKBP1 SLC16A1 SLC1A3
SLC1A6 SLC28A3 SLC2A1 SLC2A14 SLC34A2 SLC35E4 SLC35F2 SLC45A3 SLC5A10 SLC5A6 SLC6A2 SLC7A8 SLCO3A1 SLPI SLTM SMIM29 SMURF1 SNRPA1 SOCS3 SORBS1 SPNS2 SPRED1 SPRED2 SPRR2A SPRY1
SPRY2 SPRY4 SRD5A3 SREBF1 SRRM3 ST6GALNAC5 ST6GALNAC6 ST8SIA6 STAT3 STC1 STING1 STK10 STS SUSD3 SYDE1 SZRD1 TALDO1 TFB1M TINAGL1 TLE1 TLR2 TLX3 TMEM102 TMEM51 TMPRSS4
TNFAIP2 TNFRSF11A TNFRSF12A TNIP1 TNNC1 TOMM40 TPI1 TRAPPC6A TRIB2 TRIM47 TRPM4 TSPAN1 TSPAN15 TSPAN3 TSPAN9 TTLL4 UBASH3B UBL4A UBTD1 VASP VCL VDAC1 VDR VNN2 VPS37B
VPS72 VSIR WDR1 WLS WNT10A WNT3 WNT6 WRAP53 WT1 XXYLT1 YBX3 ZFP36L2 ZFP57 ZNF469 ZSCAN4

Gene list: GSE135514 8 V 5 DASATINIB HUMAN
Study: GSE135514
